# Doxycycline GSE37945 mcf7:365

Organism: Homo sapiens
Source: Enrichr library MCF7 Perturbations from GEO
Set type: genes differentially expressed in MCF7 cells after a perturbation
Resource: http://www.ncbi.nlm.nih.gov/geo/

Up-regulated or higher (304):
AGBL1 FAM135A TAS2R13 MORC1 SFRP5 CLHC1 PRKAG3 RETNLB CNTN6 HAPLN3 NEFH FER1L6-AS1 KCNE4 ZNF454 LHFPL3 CDK5R1 WHRN BIRC7 TRIM42 RSPH10B P3H3 ADRA1A OSM CXorf51A CPN1
TNFSF4 PPY2P ELMOD1 HYAL4 GLRB WFDC6 OCM2 NNAT TUNAR LINC00652 RTP1 SCAMP5 CD74 HOXD1 DYRK3 ARSI TBC1D26 SAA4 BEND2 IL4 MGC16275 CPA2 TNNI3 DAND5 LOC650226
GALNT16 TAS2R20 LOC100129447 BARHL1 ZNF132 SYCN CTSW PACSIN3 CASQ1 PTPRZ1 GSDME FBF1 RNF145 LOC286297 KCNJ2-AS1 TREX2 RGS5 SLC4A9 AGPAT4-IT1 GLB1L2 PKNOX2 FAM217A FLJ32790 SLC6A17 LEUTX
CDKN2A UPK3A YWHAH-AS1 LOC100288798 LINC00880 LINC00334 LINC00269 CCDC27 HDC LOXL3 MRC1 CLCA3P SPDYE8 FAM227B XKR3 LRRC25 SALL1 GRPR POU3F1 RHBDL3 MAGEB1 TNFRSF13C TMEM266 HDX KCNJ2
SPARC HTR3D MRPL42P5 DOC2B PYGO1 ZDHHC22 FAM47A PRKD1 LINC01530 KCNH6 TBC1D10C MAP2K6 OR4S1 RNASE8 PRSS58 CETN1 PALM3 LINC00216 SMIM10L2B TMEM174 SCGB1D1 CLTCL1 ZMYND12 MLNR TPH2
GTSF1 CAPN6 FCRL1 SPINK1 PKD1L3 GALM LRTM3 EBI3 KRTAP4-8 PAK6 AZIN2 RGS18 ARPP21 LOC90246 AIF1 ATG9B TRAPPC3L TLR6 LOC729652 NPW CD200 LZTS1 LCP2 LOC645984 LOC101929550
PRSS3 KLHDC1 ZNF366 HAO2 CNMD PLAT ZNF804B EMX2 DENND1C CIROZ KCND1 ATP1B2 FKBP10 CACNG3 LSMEM2 SPMIP4 ALDH1L1-AS2 CNGA4 ZNF80 MYO3A IRX1 AGPAT4 SPATS1 GLI1 FTCD
NR1I3 LOC100505570 CXADRP2 HOXC5 TLR1 IL22 MAJIN ITIH2 IL17RB PCAT4 LOC646938 NELL1 EXOC3L4 MAP3K19 CNTFR-AS1 CKLF-CMTM1 COL22A1 SEPTIN4 LOC151174 EDA2R GPR149 KLKB1 PCDHGB6 SLC17A1 FGF6
FADS6 SNCA PLA2G2E IZUMO2 PTGDR GP6 CSN1S1 F10 LINC00574 AVPR2 DISP3 EXOC6B DBIL5P2 NR2E1 LOC100128175 DSCAML1 LHFPL3-AS2 CCN3 PRKCG PTPRN FLJ30679 LRRC43 ITIH3 CSPG4 UNC5C
ATP12A DOK5 REG3A MCHR2 NXNL1 CCDC136 ADAM2 TRHR CYP2E1 MYH13 RAVER2 OTUD6A VWA5B1 FGF5 CCDC196 ANGPT4 SLC18A1 VRTN TM6SF2 CECR2 TRIM64 LYG2 FILIP1 MRGPRX1 SELENOV
DLL3 RPRM OTOR HAPLN4 KRT28 TTTY21 MMP1 FCGR3B C17orf67 OTC CD1E CAPN14 C9orf57 ANP32CP FOLH1 REG1A ADGRG3 LINC01114 WNT8B MUC7 RNF39 TSSK2 LRTM2 DTX4 LOC100291323
SV2B PIWIL3 ACSM2B SULT1C2 TCEAL9 LOC101927592 LOC100130456 SLC6A1 LOC414300 APOBEC3C PRF1 TMT1A C10orf126 PFKFB1 CD19 KLRB1 ACE2 ADGRL3 LILRA3 ARSK LOC100133315 LOC400756 GPR88 GLT1D1 PSD
IMPDH1 MMP24 CHST6 ADD3-AS1

Down-regulated or lower (296):
AADAC ABCA4 ABCC3 ABCC4 ABHD12B ACSL4 ACTL7B ADAMTS17 AGR3 AKR1B1 AKR1B10 AKR1C6P ALDH3A1 ANKRD1 ANKRD30BL ANXA1 AREG ARHGDIB ARID5A ARL14 ASCL1 ATP2B3 ATP8B3 AVPR1A BACH2
BATF3 BOC BPIFB1 BPY2B BRINP2 BTNL2 C1QTNF1 C20orf202 CA9 CACNB4 CALCR CALHM1 CAMSAP2 CAPN2 CASS4 CATSPERG CCDC89 CCN2 CD68 CD70 CDH10 CDRT15 CDX1 CFAP299 CGB1
CIB4 CILP CLCNKB CLDN1 CLIP4 CNTNAP3 COL21A1 CPED1 CPXM2 CRYBA4 CSF1R CSGALNACT1 CSPG4P5 CST6 CST8 CUL4B CXCL1 CYP26B1 CYP39A1 CYP4Z2P DAAM1 DAZAP2 DCDC2 DCSTAMP DNAAF1
DNALI1 DOCK4 DPYS EGR1 EGR2 EGR3 ENAM ERICH3 FANK1 FATE1 FGF7P3 FILIP1L FLG FLNC FOXG1 FSIP1 FXYD5 GALNT5 GCNT3 GDF9 GDPD4 GGTA1P GIMAP6 GSTA5 HAL
HAO1 HHIP-AS1 HOXA1 HOXB1 HRG HS3ST1 ID4 IGFBP1 IGFBP5 IGHM IGKC IGKV3-20 IGSF21 IL18 IL20 IL2RA IRAG1-AS1 IRF8 IRX6 ISM1 ITGAX KBTBD8 KCNB1 KCNK2 KCTD8
KIF12 KLK13 KLK4 KMO KRT15 KRT16 KRT16P2 KRT17 KRT23 KRT35 KRT37 KRTAP4-5 LDLRAD1 LINC00029 LINC00158 LINC00239 LINC00475 LINC00526 LINC00919 LINC01186 LINC02908 LOC100128176 LOC100505940 LOC100506725 LOC101927305
LOC114224 LOC221814 LOC255177 LOC284561 LOC646241 LRRTM2 LTB LY6H MAB21L4 MACC1 MAGEC2 MAMDC2 MAP3K15 MATN3 MGAT3 MKRN3 MOG MS4A4A MS4A6A MS4A8 MSMB MUC12 NACAD NALCN NANOG
NAP1L1 NAP1L3 NCAM2 NCF2 NDP NDRG1 NEDD9 NELL2 NHERF4 NLGN1 NOSTRIN NRIP3 NTN3 NTSR1 OLAH OR1L3 OR2C3 OTOP3 OTX2 PAH PAMR1 PCDHGA5 PDZD7 PDZK1IP1 PGAP4
PGBD1 PGLYRP3 PITX1-AS1 PKHD1L1 PLA2G3 PLAU PLEK PLEKHS1 PMP22 PODXL POU5F1P3 PPFIA2 PPP1R14B PRCD PRIMA1 PRO2964 PRR16 PRRX2 PRSS35 PSCA PTGER3 PTGES PTPRD PTX3 PURPL
PYGM RAB37 RARA-AS1 RASA1 RASD1 RASGRP3 REM1 RET RGPD4-DT RND1 RND2 RNF185 S100A6 SAA1 SAP30L SCHIP1 SDCBP SERPINA11 SERPINA4 SFTPA2 SH2D6 SHBG SHISA2 SIRPD SIRT1
SLC1A1 SLC25A18 SLC44A4 SLC6A19 SLC7A9 SMCP SOX17 SP7 SPATA42 SPMIP2 SPP1 SPTSSB STAT4 SYBU TAFA4 TAS2R4 TDO2 TFF3 TGFA TGFB2 TGFBR3 TGM2 THBS1 TIMP3 TMEM119
TMEM121B TMEM64 TMIE TMPRSS11E TOM1 TSHZ3 TTLL2 UBD UGT2B11 UGT2B15 UGT2B17 UMODL1 VGLL1 VPREB1 VSTM2L WNT5B XAGE5 XKR5 ZDHHC1 ZNF221 ZNF300P1

Study: GSE37945
